# MXD1

Organism: Homo sapiens
Source: Enrichr library LINCS L1000 CRISPR KO Consensus Sigs
Set type: genes differentially expressed after knockdown, knockout, mutation or overexpression of the named gene
Resource: https://maayanlab.cloud/sigcom-lincs/#/Download

Up-regulated or higher (243):
ABCC4, ABCD3, ABHD10, ACAT2, ACSM3, AGPAT1, AIDA, AKR7A2, ALDH2, ANP32E, ANPEP, APMAP, APOBEC3G, ARHGAP19, ARL3, ATF1, AURKA, B4GAT1, BIRC5, BMP4, CA12, CA9, CBX5, CCNA2, CCNB2,
CCNF, CCNI, CD1C, CD2, CDC20, CDC42EP3, CDCA4, CDK1, CDKN2C, CDKN3, CENPX, CHI3L1, CKAP2, CKB, CLEC10A, CLEC11A, COL1A2, COLEC12, CRLF1, CRYL1, CST3, CTNNAL1, CTSH, CTSZ, CYFIP2,
CYP1B1, DBF4, DCK, DCXR, DEGS1, DEK, DHCR24, DIRAS3, DLGAP5, DPYD, DUT, ECI2, EFEMP1, EHMT2, EIF2AK1, ELOVL6, ENO2, EPHX1, EPHX2, EREG, FADS1, FADS2, FBXL5, FBXO5, FCER1A,
FCGR2B, FCGR2C, FCN1, FECH, FGL2, FHOD3, FLOT2, GATM, GBE1, GCA, GLO1, GOLM1, GPR183, GRB14, HADH, HAS2, HMGB1, HMGB2, HMGB3, HMGN2, HMGN4, HMGN5, HOXC6, HP, HPF1,
HS3ST1, HSD11B1, HSD17B4, IDH2, IGFBP5, IMPA2, INSIG1, IPO5, ITGA4, ITGB3BP, KANK2, KHK, KIF15, KIF1B, KIF20A, LBR, LEPR, LGALS2, LSM2, LTA4H, LTBP1, LTF, MATN2, MDFIC, MICU2,
MMP12, MNDA, MPP1, MS4A3, NCAPD3, NEIL3, NEK2, NELL2, NETO2, NIPSNAP2, NMU, NQO1, NQO2, NR1D2, NREP, NRGN, NT5DC2, NTS, NUCKS1, NUDT11, NUSAP1, NVL, OLFM4, PAN2, PCGF2,
PCP4, PDCD4, PER3, PFDN5, PGAM1, PIMREG, PKM, PLEKHF2, PLN, PLOD2, POLD2, POLE2, PPA2, PPP3CA, PPP3CB, PRDX2, PRDX3, PRKACB, PRKAR2B, PRKCA, PRKCB, PRRC2A, PRUNE1, PSIP1, PSRC1,
PTGER3, PTGES3, PTGS2, PTP4A2, RACGAP1, RANBP1, RARRES1, RARRES2, RBP1, RFC4, RMI1, RNASE2, RNASE6, RNASEH2A, RPA3, RPS4Y1, RSBN1, RTN3, SAMSN1, SAP30, SAXO6, SDHAF3, SEC23A, SELENBP1, SEPHS1,
SERPINB9, SETMAR, SLC27A5, SLC2A4RG, SLC37A4, SLC3A1, SLC47A1, SLC4A4, SP3, SPC25, SRP9, SSBP2, SSBP3, SSX2IP, STEAP1, STMN1, SUCLG2, TARDBP, TBL1X, TCFL5, THAP12, THYN1, TIA1, TIMM9, TM7SF2,
TMEM123, TMEM14B, TMEM38B, TMSB15A, TMT1A, TMX4, TNC, TNFAIP8, TOP2A, TRMT5, UNC119B, WDR7, WFDC2, WT1, YEATS4, ZBTB18, ZDHHC6, ZNF443

Down-regulated or lower (243):
PLK2 SIK1 MYBPC1 RBMS1 PELI1 MT1F ITGAV MYC COL4A2 KRT14 EPHA2 TAP1 MCL1 ZBED2 HLA-B SPARCL1 STC2 HSPA1A KLF6 HOPX ABLIM1 TNFSF10 SPRED2 LAMC2 IFI44L
FXYD3 C1QA OLFML2A MAST4 AMIGO2 C1QB DNAJC12 LAMP3 MAP1LC3B CLIC5 CX3CL1 KRT17 MFAP5 CEBPB EGFL6 TNIP1 MAGEA6 GNAS ABCG1 SMAD3 IFNGR1 NEDD9 S100P MAGEA1 POLR3E
TRIM29 OAS2 MVP DKK3 CYB5R1 MYO1B KLF5 SP100 NNMT SPINK2 HERC6 WWC1 MT1X PERP SEC14L1 PLEKHM1 MT1G SGK1 GABARAPL1 MGLL TIPARP SLC2A10 MT1M PDZD2 FN1
IRF9 XAF1 SAT1 SERPINB5 BCL3 TUFT1 NTRK2 WIPI1 SAMD4A PARP12 CXCL2 TRIM22 ISG20 RAPGEF5 IFI27 AQP3 MAP7 IRF7 CD59 RRAGC DKK1 PLPP2 NRCAM PTHLH TCIM
RTP4 ATF3 SAMD9 TNFAIP1 SQSTM1 RND3 CCND3 CDKN1A PI3 RELB COG7 KRT23 DNAJB2 NFKBIA PODXL RTN2 TPD52 ADAM17 ELF4 KIAA0040 INPP4B AZGP1 PXDC1 TNNC1 ZNF512B
HERC5 IL32 ZNF91 CXCL8 SCGB2A2 RAB11FIP1 IGF1R DLC1 IFIT2 STAT3 OAS1 TNFAIP3 APOLD1 RSAD2 CXCL10 FHL2 CADM1 DNAJB6 CTTN TENT5A HECA HSD17B2 EMP1 COL11A1 GBP1
KLF4 OAS3 FOSB ECM1 CRK PMAIP1 SLPI PIP TRIM14 FNDC3B TM4SF1 TNFRSF10B DHRS2 DNAJA3 IFIT1 SP110 MAGEA3 ARMCX3 PPP1R15A TIMP3 KRT5 CYP27B1 IGF2BP3 ANXA3 DOCK9
SERPINB2 LPIN1 IFIT3 IFI44 OPTN HSPB8 ISG15 SOX4 NLRP2 QPRT PSMB8 MT1E IER5 RFTN1 ZMAT3 SCGB2A1 FABP4 MX1 DDX21 EDN3 MAFF CRYAB CCN1 KRT7 MX2
CXCL14 HMOX1 LGALS3BP IFI6 SLC12A2 TFAP2C MAGEA12 AREG TSC22D2 RABAC1 CCN2 TIGAR FCN3 NPIPB3 TACSTD2 HSPH1 AKR1B10 FABP7 DRAM1 LYPD3 IL13RA2 FILIP1L IFI16 RGCC IFI35
CLTB IFIH1 ETHE1 OASL PPA1 SWAP70 EGR1 PXDN DUSP6 DUSP5 APOD POLD4 KLK5 HOMER1 GPRC5A SASH1 SLC38A1 KLK10
